Organism: Mus musculus
Source: Enrichr library RNAseq Automatic GEO Signatures Mouse
Set type: genes differentially expressed between conditions of a GEO RNA-seq study

Up-regulated or higher (250):
Igf1r Hoxa10 Lox Ccdc81 Fignl2 Gsc Creb5 Runx3 Erfe Mmrn1 Zmat3 Slk Sppl3 Nkain3 Pcsk6 Asb4 Fnbp1l Gfap Dscam Bmi1 Fbxl14 Plekha7 Chchd7 Tcf7 Hoxd8
Slc30a3 Col14a1 Inka2 Rlbp1 Lnx1 Hoxb13 Vax2 Prtn3 Vit Gm7334 Bmp7 Cnpy1 Cfap20 Mex3d Prdm8 Minar2 Spire1 Phlda3 Camk1g Brinp2 Eml5 Tada2b Lhx5 Slc38a3 Osr2
Gabbr2 Crebbp Phlpp1 Tiam1 Chd7 Grm5 Tenm3 Pitpnc1 Zdbf2 Sox3 Cfap100 Lrp3 Svop Plxna2 Maneal Fos Egln1 Pitx2 Cnnm3 Etv5 Hdac4 Dab2ip Zfp462 Itga10 Mex3c
Mbd2 Foxc1 Megf6 Gjc1 Rev3l Ier5l Dbi Brsk2 Arhgef3 Heca Foxd1 Eln Ifitm2 Plekha5 Pgbd5 Ppp2r2c Cyp4f18 Mark1 Lef1 Wnk4 Cul3 Sult4a1 Cdc50b Dmrt2 Kbtbd11
Sfrp2 Kcnma1 Tle2 Scube2 Zfp704 Vim Ptges Nrg2 Igfbp2 Hmx1 Abhd8 Gm7285 Tnfaip8 Col4a2 Fam81a Rem2 Rflna Lgals1 Eda2r Tmem130 Wtip Hoxd13 Fn3krp Entrep1 Galnt18
Dlg5 Ephb3 Ctnnd2 Tgfb1i1 Syt13 Hoxc13 Prokr2 Foxf1 Gm5796 Lmcd1 Adgra3 Ryk Chn1 Mmp17 Elapor1 Zgrf1 Lsr Rhoj Hipk2 Adam12 Foxd3 Acvr1 Adamts20 Moxd1 Gm3724
Nid1 Gpr153 Pxylp1 Tlx1 Cdh22 Peg3 Spry4 Cep250 Kcnc1 Khdrbs3 Zar1 Farp1 Spry1 Gp5 Postn Nkd1 Ppp2cb Gsg1l Limch1 Mylk2 Nkx2-5 Marveld1 Git1 Slc6a3 Agap1
Tmem132c Cyria Ca8 Radil Zfp423 Pdx1 Med13 Adamts10 Rhbdf1 Slc18a3 Npy Clic6 Ramp1 Magi2 Arhgef39 Barx1 Ptn Camk2b Ablim1 Cdc42bpa Ndn Magel2 Slc10a4 Pmepa1 Arhgef40
RP24-502D8.3 Hoxa7 Tecta Aldh1a7 Igf2bp1 Phf2 Wif1 Wnt5a Igf2bp3 Rhpn1 Gpx8 Tox2 Wnt4 Tcfl5 Rxra Alx1 Csnk2a2 Myo1b Cdx2 Znrf2 Ca2 Usp7 Fgf5 Map3k1 Cracdl
Znrf3 Gsap Pltp Entpd3 Dnajc22 Ndrg4 Ajap1 Vwa5b1 Sytl4 Dgkk Npas2 Olfml2a Mta1 Grm4 Mmp24 Osbp Gm12808 Hapln3 Col26a1 Emilin1 Oxtr Tchh Bcl2 Rasd1 Aebp1

Down-regulated or lower (250):
Zdhhc14, Gpr17, Ado, Map6d1, Tmem40, Gm8399, Map1b, Plxnb3, Shisal1, Gm28438, Map7d1, Slc22a23, Peli1, Tuba1a, Spata2, Clcn6, Spart, Prickle1, Pik3r3, Tprn, Zfp365, Gipc1, Herpud1, Chst3, Aatk,
Sema3d, Ddc, Eno1b, Enpp6, Ctnnal1, Lcorl, Tmprss5, Il1a, Cnksr3, Bcar1, Arpc1a, Rab40c, Bfsp2, Tmem278, Cyth2, Fbxo32, Erlec1, Cnp, Trit1, Phyhipl, Stam, Brca1, Tm7sf3, Lrrc8d, Gpr37,
Tbc1d23, Klhl2, Tmem151a, Cdk18, Tcf7l2, Neu4, Gamt, Wasf1, Agpat4, Pdcd4, Atp6v0c-ps2, Rtn4, Fscn1, Miga1, Abtb2, Bdh1, Mx2, Usp20, Mindy1, Slc5a7, Rap2a, Dgat2, Ugt8a, Syde2, Dpysl2,
Acsl3, Rps13, Rnf208, Apbb1, Cadm1, Dctn5, Mtmr10, Epb41l2, Sgk1, Insig1, Nrcam, Kazn, Fyn, Strn, Ccny, Tmcc3, Ust, Map4k5, Pycr1, Rubcn, Slc44a1, Abi1, Cyp2j6, Gtf2h1, Cpox,
B3gnt9, Mpzl1, Plekha1, Katnal1, Josd2, Capn5, Fnta, Dynll2, Dhrs7, Dnaaf9, Slc38a12, Nfasc, Lhfpl2, Samd4b, Tubb4a, Taldo1, Gnb4, Znrf1, Spns2, Ldah, Gramd2b, Snx18, Mog, Cdk14, Mob3b,
Ldaf1, Wdfy1, Gal3st1, Arhgef28, Bcas1, Fam91a1, Arhgap5, Panx1, Alad, Mapre2, Bche, Serinc5, Ppp2r2a, Prkcq, Cadm2, Sema4d, Mapk3, Tspan15, Usp38, Bace1, Vps35l, Glrb, Ncdn, Septin5, Ppp1r16b,
Osbpl1a, Fa2h, Plcb1, Arhgef2, Rpl15-ps3, Paip1, Col20a1, Hr, Csgalnact1, GM15440, Acot7, Adamts4, Spsb1, Tmem63b, Cd9, Osgin1, Tfeb, Zfand2a, Hmgxb3, Tspan2, Slc1a1, Tmem108, Stxbp3, Prkcz, Septin8,
Srcin1, Lgi3, Rassf10, Cxcl10, Abat, Acbd5, Scg5, App, Gm10039, Sirt2, Gm20775, Mink1, St18, Rap1gds1, Snx30, Adi1, Ttyh2, Rnd2, Cilk1, Cers1, Insc, Abhd3, Pcbp4, Rimkla, Sv2a,
Nhlrc3, Ankrd28, Slc15a4, Pfn2, Slc27a4, Marchf8, Clip3, Ilk, Ncam1, Tmcc2, Gm14292, Myrf, Fam13c, Cyp20a1, Ssr1, Gpr146, Ppp1cb, Dbndd2, Mycl, Lrrc42, Chn2, Pak4, Rab4a, Cyfip2, Cdc42se2,
Rab3a, Serinc1, Rab33a, Rnf122, Fkbp15, Idh1, Ankrd40, Tmeff2, Aplp1, Phactr1, Atp6v0a2, Gnptab, Dixdc1, Rasgef1b, Lrrc8b, Ppp2r3a, Hacl2, Ralgds, Golga7, Far1, Fam163a, Inppl1, Bcat1, Tmbim1, Mapt

Gene list: Eed-Mediated Remyelination Inhibiting Bmp GSE135880 1
Study: GSE135880
